Gene set: CPC006 VCAP 6H-tyrphostin ag 1478-56.78
Species: Homo sapiens
Database: Enrichr library LINCS L1000 Chem Pert
Set type: genes differentially expressed after treatment with a drug or compound
Resource: https://clue.io/

Up-regulated or higher (222):
ZWILCH, CTF1, EPOR, ATP11B, CALU, CYP4F2, C11orf71, FOXE1, CDKN2D, RSU1, ENSA, FBN1, ADCYAP1, COPS7A, BCL10, FBXL12, OXA1L, ANP32A, AKR1C2, ITPR1, GRIK1, EPAS1, MVB12B, BCR, AIRIM,
HEY1, C2CD5, ZXDB, ADAM10, TIGAR, TRMO, CDKL1, SORBS3, APOE, SLC27A3, PYGL, IRS4, ADH5, PDLIM1, IFNA2, PCDH7, VWA7, ASCC1, HOMER2, FBXW11, ACP1, FERRY3, RETREG2, FABP1, NPM3,
MARS1, FAM168B, RASA1, CPED1, MAPKAPK5-AS1, CYP2J2, GLP2R, EDEM2, JUN, GADD45A, HBEGF, CPA4, SDHAF3, FLAD1, THAP11, CHST5, STX1A, SNCA, DNMT3L, POLE2, ERLIN1, BCKDK, TMEM39B, NPBWR2, CRTAP,
LSM14A, PRCP, CACNG5, EFNB1, ACO2, MNAT1, HLA-B, C5, MCOLN1, CCDC59, GRM4, PRPH, HK1, GDI2, APEH, C1orf56, ASS1, MAIP1, DCAF10, RBM15B, GRTP1, RRP8, B4GALT6, RFC2, ACP2,
ACTN2, DAPK1, FDFT1, SYK, CFH, ARID5A, EMX1, CDH3, PKP3, BUB1, CYB5A, CFAP410, DSE, PLXDC1, NR2F6, DAG1, STXBP2, GRID2, CZIB, DBH, SSBP2, EDEM1, FAM13B, BCL2L14, GCFC2,
HNF4G, CACNG4, HCRTR2, RARB, BAP1, ALDH7A1, GTSE1, CHRNA9, ADCY2, XBP1, CRISP2, CELSR3, ASRGL1, NFIB, NUDT21, AGPAT1, PAPOLB, POU3F2, HSD17B11, RADX, CFLAR, CYP2W1, CNTN1, ZNF783, FBXO9,
ZSCAN5A, PPARG, COPZ2, DNAH9, ACKR4, DSC2, COL8A2, EPS8, GID8, LGALS4, RPA2, ZXDC, PNLIPRP2, SLC25A13, BRD3OS, ARHGAP35, DYNC2LI1, FSCN1, CCL25, ENTREP3, PRKAG2, ZWINT, YJU2, CD300A, FOXRED2,
DHX9, ATP11A, COQ8B, CHEK1, ADH1B, OSER1, CBLL1, FGF21, DRD2, UNC93B1, ARID1A, CD40, TPM1, EPN2, DDB2, CEP76, FRS3, TRIM13, CORIN, GARRE1, ZSWIM1, CFHR4, CSHL1, ANGPT2, DST,
BBLN, NPHP4, ZNHIT2, CRLF2, HIGD1B, EZH1, JPT2, HDAC1, COQ8A, DGLUCY, CDHR1, ITGB3, EI24, FOXF1, KLHDC2, DSG1, ENTPD1, GREM2, DPM2, FAM3A, MAP2K5, CHIT1

Down-regulated or lower (96):
ACOT7, ACSBG1, ADAMTS7, ADD3, AHNAK, ALDOB, AMH, ANO10, AP1S1, AP1S2, ARHGAP33, ARL1, ARMH3, ASGR2, ASXL2, ATP5MJ, ATP8B4, AUH, BAD, BRCA2, C2orf68, CACNA1I, CADM4, CALU, CASP3,
CCL5, CCND3, CD86, CD8A, CDC16, CDK2, CENPC, CLSTN1, CNOT4, COL11A2, COX5B, CPD, CPOX, CR2, CREBL2, CTNNA1, CTSE, CTTN, CUL3, DNAJC1, DNAJC9, DRAM1, DSP, EED, EGFL6,
EHMT1, ELK4, EML3, EN1, EPO, FAM13A, FKBP4, FUBP1, GCLC, GMDS, GNA12, GPATCH3, H2AC4, H2AC6, H2BC9, HFE, HLF, HNRNPL, HOXA11, HTR5A, IDE, IFT122, IQGAP1, KATNA1, KCNJ12,
LINC01565, LPGAT1, MACF1, MROH9, MTCL1, MYO1F, NOTCH1, OXCT1, PAPPA2, PCM1, PDE4DIP, PPP1R17, PPWD1, PUS7L, RFX5, SBSPON, SMNDC1, STAT5B, TIMM9, YWHAH-AS1, ZNF451
